Gene list: TRIM39
Species: Homo sapiens
Database: Harmonizome dataset CM4AI KOLF21J CRISPRi Gene Perturbation Atlas
Description: tripartite motif containing 39. The protein encoded by this gene is a member of the tripartite motif (TRIM) family. The TRIM motif includes three zinc-binding domains, a RING, a B-box type 1 and a B-box type 2, and a coiled-coil region. The function of this protein has not been identified. This gene lies within the major histocompatibility complex class I region on chromosome 6. Alternate splicing results in two transcript variants encoding different isoforms. [provided by RefSeq, Jul 2008] (NCBI Entrez Gene Database, 56658)
Set type: gene perturbation
Association: gene-gene perturbation associations by differential expression of gene A following perturbation of gene B
Measurement: gene expression by RNA-seq

Increased expression (232):
NRN1, SLC35G5, CNTNAP4, BOLA2B, KRT23, OR10A2, ADTRP, OR2AG2, PDE7B, SLC16A8, SCNN1G, DCAF4L1, MAGEA4, TMEM176B, HNF4A, PIGZ, NDRG1, CRYAB, ENPP6, NKAPL, PROKR1, IYD, CD14, PLIN1, SLC30A7,
FCRL5, MYCT1, OC90, RUVBL2, PNOC, STOML1, ATOH7, CORO6, AVP, KISS1R, HMX1, IL18R1, PLK2, DPPA3, MROH6, GIMAP4, C19orf38, SLC9C2, FAM221B, STRA8, BHLHE40, PTGER4, LCN15, KHDC3L, GLIS1,
FGF8, OR9H1, CPHXL2, MTRES1, HAO2, FDXACB1, ALX3, CXCL13, APOBEC3G, PIRT, FOXC1, MYPN, TBXT, DNAAF8, CALHM5, SPMAP2L, CIROZ, PNMA6F, TNS1-AS1, SMIM45, MINDY4B, IHO1, DNAAF6, CATSPERZ, RNF227,
DOK7, GATA6, PRG4, FOXD1, ACTL8, ZNF436, TMEM229B, ATP13A4, ATP13A5, RS1, TAS2R31, FPR2, ZNF98, RNASE4, GDA, ZBTB16, TMEM119, CACNG2, CCR9, TBX3, BHLHA9, OR2A14, ZIC1, CATSPERD, FCER2,
LYSMD2, SYCP1, CCDC83, RAD51AP2, PDZRN4, RAB40AL, EGR2, KLK4, CHRNA6, MOB3C, ZC3H11D, UTS2B, SERPINI2, PRR35, KRT6A, DRD4, EMP1, SV2C, THTPA, KLF7, WFDC8, ADAM7, C11orf16, KCNF1, CDH19,
GABRR1, POU2AF1, AMN, ANKRD53, NT5DC4, HPGDS, MGP, PSMB5, SLC36A2, GOLGA8K, GOLGA8M, GOLGA8R, LPCAT4, MZB1, UPK1B, GPR149, RASA4, NLRP14, STRA6, DLX2, GPR61, PSG3, RGS4, MOS, QRFP,
MYH7B, RAB27B, HMGB4, SIDT1, ZNF541, FGF10, PRSS55, PRSS51, PF4V1, ACAN, ANGPTL3, EIF3CL, IL10RA, ACKR2, NUTM2A, CALML6, RAB8A, MAPK8IP2, CGA, VTCN1, TRPM1, TMEM86A, RERGL, ANXA8, ANGPTL6,
LCNL1, TMEM184A, EDN1, CD8A, SLA2, MAFA, EBF4, DEFB134, PCDHGB2, SHOX2, DTWD1, TCN1, SOX30, CLNK, IL17C, PCDHGB1, EIF5A, ABR, KLHL17, NPPA, TINCR, SALL4, RBFOX3, TXNDC16, BTBD8,
NBPF1, GTF2I, NAE1, PPM1A, RPP25L, FOSL2, A2ML1, WASL, KPNA6, CHODL, DAB2IP, CNOT9, BLMH, TESMIN, IL17RB, MPV17L2, TAX1BP3, ANAPC4, LARP4, RPS6KB1, SEC31A, PPAN, DNAJC2, MCM4, PLCB1,
TNFAIP8L2-SCNM1, GTF2E2, HDGFL2, MTMR14, YWHAZ, MRTFA, ZNF846

Decreased expression (116):
TMEM121B, RASSF10, RAP2A, NINJ2, ESPN, ROBO2, ABHD14B, NUDT17, DAAM2, FAM110C, LTB4R, AHSP, GPNMB, SAR1B, NFKBIL1, KCNH1, ZNF730, KCNB1, FOXA2, LRRTM2, MINAR2, NAA80, GPX2, TMPRSS4, UBE2QL1,
PRR19, ARHGEF33, GHRHR, ZNF575, ZNF573, HAP1, ENOSF1, SLC35D4, TNFSF13B, GABRB2, ELF4, ZNF536, IGFBP7, ZNF419, ARHGAP20, NAT1, CDH22, INCA1, SFRP5, ADGRA2, PXMP4, HHAT, ZNF540, KLF9, XRCC4,
TNFRSF25, TMEM163, BHLHA15, TMEM150B, MFSD6L, SEMG1, CPNE4, TMTC4, TMOD3, GPATCH2, MPHOSPH8, AP1AR, EEF1E1, RNF169, ZNF883, HDAC9, KIAA1586, SELENOM, ELF3, PAK5, RAB3C, PTN, HSF2BP, PDE3B, SOCS3,
DNAJA3, ZNF140, ANKRD30BL, TMCO4, PER3, FGFR3, ZNF292, DNAJC27, RSPO4, SAMSN1, PTX3, TCEAL9, RMDN2, ANOS1, ZNF141, LRRN1, MAD2L1, VPS41, KIT, EXOSC8, SC5D, KCNH6, LCLAT1, DACT2, FNIP1,
SLC25A51, WBP2NL, GHR, GET1, APP-DT, UBE2D4, ZDHHC11B, CHRNA4, ACOT6, ZNF439, MAP4K1, LIN37, ZFP36, PYGM, ZNF572, ERI2
